# CPC014 VCAP 24H-dm-100-10.0

Organism: Homo sapiens
Source: Enrichr library LINCS L1000 Chem Pert
Set type: genes differentially expressed after treatment with a drug or compound
Resource: https://clue.io/

Up-regulated or higher (21):
- ATP8A1 (ATPase phospholipid transporting 8A1)
- AZU1 (azurocidin 1)
- BABAM2 (BRISC and BRCA1 A complex member 2)
- CAPN10 (calpain 10)
- CCNA2 (cyclin A2)
- CD40 (CD40 molecule)
- CDKN2D (cyclin dependent kinase inhibitor 2D)
- CEP72 (centrosomal protein 72)
- CRY2 (cryptochrome circadian regulator 2)
- GCAT (glycine C-acetyltransferase)
- GJB3 (gap junction protein beta 3)
- HOXB8 (homeobox B8)
- IFNW1 (interferon omega 1)
- IL6ST (interleukin 6 cytokine family signal transducer)
- KIR3DL1 (killer cell immunoglobulin like receptor, three Ig domains and long cytoplasmic tail 1)
- LAMP2 (lysosome associated membrane protein 2)
- NPR2 (natriuretic peptide receptor 2)
- PEX1 (peroxisomal biogenesis factor 1)
- PPP2R5D (protein phosphatase 2 regulatory subunit B'delta)
- PRKCI (protein kinase C iota)
- SPAG4 (sperm associated antigen 4)

Down-regulated or lower (44):
ZC2HC1C, ACTR5, GUCY1A2, CCKBR, CCND2, DDOST, ATP8B4, GABRG2, ATP6V1D, CAT, LYRM1, GAP43, CALR, UBE3B, FERMT2, CDKL3, CHIC2, ARL1, EED, PAGR1, JMJD6, CD86, CAPRIN1, FOLH1, H2BC5,
DUSP3, CRYBB1, OXCT1, AMD1, CIAO3, HGF, LAGE3, CNOT4, ZSCAN12, DCAKD, ZYX, MYL9, CASP3, SNCA, ATP2A3, ANKRD36BP2, KIFBP, ADGRE3, TIMM17B
